Set: PH-797804_Hs 766T
Species: Homo sapiens
Database: Harmonizome dataset Tahoe Therapeutics Tahoe 100M Perturbation Atlas
Description: PH-797804 perturbation in Hs 766T cell line (Tahoe Therapeutics)
Set type: drug perturbation
Association: gene-drug perturbation associations by differential expression of gene following drug perturbation
Measurement: gene expression by RNA-seq

Increased expression (100):
- MT2A (metallothionein 2A)
- B2M (beta-2-microglobulin)
- TMSB10 (thymosin beta 10)
- GAPDH (glyceraldehyde-3-phosphate dehydrogenase)
- HSP90B1 (heat shock protein 90 beta family member 1)
- RPS8 (ribosomal protein S8)
- NDRG1 (N-myc downstream regulated 1)
- RPLP1 (ribosomal protein lateral stalk subunit P1)
- PTMA (prothymosin alpha)
- RPLP2 (ribosomal protein lateral stalk subunit P2)
- RPS3 (ribosomal protein S3)
- RPS12 (ribosomal protein S12)
- RPS6 (ribosomal protein S6)
- RPS13 (ribosomal protein S13)
- NFATC2 (nuclear factor of activated T cells 2)
- MEF2A (myocyte enhancer factor 2A)
- RPS19 (ribosomal protein S19)
- FTL (ferritin light chain)
- RPL37A (ribosomal protein L37a)
- PGK1 (phosphoglycerate kinase 1)
- GPRC5A (G protein-coupled receptor class C group 5 member A)
- RPS21 (ribosomal protein S21)
- S100A6 (S100 calcium binding protein A6)
- ARL6IP1 (ARL6 interacting reticulophagy regulator 1)
- AKAP9 (A-kinase anchoring protein 9)
- KTN1 (kinectin 1)
- ESYT2 (extended synaptotagmin 2)
- CALR (calreticulin)
- IFITM3 (interferon induced transmembrane protein 3)
- HSP90AB1 (heat shock protein 90 alpha family class B member 1)
- MBNL2 (muscleblind like splicing regulator 2)
- RPS25 (ribosomal protein S25)
- RPL23 (ribosomal protein L23)
- RPL12 (ribosomal protein L12)
- ALDH3A1 (aldehyde dehydrogenase 3 family member A1)
- DSTN (destrin, actin depolymerizing factor)
- TGM2 (transglutaminase 2)
- S100A9 (S100 calcium binding protein A9)
- RPS27 (ribosomal protein S27)
- RPL31 (ribosomal protein L31)
- TPT1 (tumor protein, translationally-controlled 1)
- RACK1 (receptor for activated C kinase 1)
- DUSP6 (dual specificity phosphatase 6)
- TOP2A (DNA topoisomerase II alpha)
- MBNL1 (muscleblind like splicing regulator 1)
- RPL36 (ribosomal protein L36)
- CD44 (CD44 molecule (IN blood group))
- GOLGA4 (golgin A4)
- PKM (pyruvate kinase M1/2)
- S100A2 (S100 calcium binding protein A2)
- APLP2 (amyloid beta precursor like protein 2)
- KIAA1217 (KIAA1217)
- IFITM1 (interferon induced transmembrane protein 1)
- CLU (clusterin)
- FNDC3B (fibronectin type III domain containing 3B)
- MARCKS (myristoylated alanine rich protein kinase C substrate)
- LDHA (lactate dehydrogenase A)
- MINDY2 (MINDY lysine 48 deubiquitinase 2)
- RFX2 (regulatory factor X2)
- PSMA7 (proteasome 20S subunit alpha 7)
- RPS14 (ribosomal protein S14)
- RPS4X (ribosomal protein S4 X-linked)
- MORF4L2 (mortality factor 4 like 2)
- RPS17 (ribosomal protein S17)
- PPDPF (pancreatic progenitor cell differentiation and proliferation factor)
- IRF2BP2 (interferon regulatory factor 2 binding protein 2)
- ANGPTL4 (angiopoietin like 4)
- COG6 (component of oligomeric golgi complex 6)
- PDK3 (pyruvate dehydrogenase kinase 3)
- ACBD3 (acyl-CoA binding domain containing 3)
- RPLP0 (ribosomal protein lateral stalk subunit P0)
- DHRS3 (dehydrogenase/reductase 3)
- S100A10 (S100 calcium binding protein A10)
- SERINC3 (serine incorporator 3)
- POTEF (POTE ankyrin domain family member F)
- EIF1 (eukaryotic translation initiation factor 1)
- LGALS1 (galectin 1)
- UBC (ubiquitin C)
- POFUT4 (protein O-fucosyltransferase 4)
- NUCKS1 (nuclear casein kinase and cyclin dependent kinase substrate 1)
- UBE2B (ubiquitin conjugating enzyme E2 B)
- LMNA (lamin A/C)
- CYB5R3 (cytochrome b5 reductase 3)
- LNPEP (leucyl and cystinyl aminopeptidase)
- SEC61G (SEC61 translocon subunit gamma)
- NAP1L1 (nucleosome assembly protein 1 like 1)
- TTC3 (tetratricopeptide repeat domain 3)
- ENO1 (enolase 1)
- RPS24 (ribosomal protein S24)
- RPS27A (ribosomal protein S27a)
- FHIP1A (FHF complex subunit HOOK interacting protein 1A)
- PPFIBP1 (PPFIB scaffold protein 1)
- SUCO (SUN domain containing ossification factor)
- HLA-B (major histocompatibility complex, class I, B)
- CTNNA1 (catenin alpha 1)
- RPL11 (ribosomal protein L11)
- PJA2 (praja ring finger ubiquitin ligase 2)
- MYADM (myeloid associated differentiation marker)
- MSN (moesin)
- RPL7A (ribosomal protein L7a)

Decreased expression (100):
CD55, TIMP3, PALM2AKAP2, RASAL2, IL1RAPL1, BCAR3, DPYD, RBM39, SULF1, FLNB, AHNAK, SLC35F3, ZC3HAV1, CDH11, GRB10, ABI3BP, KCNMA1, B4GALT5, MTSS1, PDE4D, PODXL, MECOM, PDLIM5, ST3GAL6, ASAP1,
DDX60L, ABL2, HERC4, ALCAM, CDK6, RIGI, ZNFX1, SULF2, ADAMTS6, FOSL1, PALLD, ANO1, WDR43, PTK2, ITGA3, IFIT2, PHLDB2, IFIT3, DCBLD2, ICE1, EIF3A, ZEB1, RABGAP1L, LAMC2, IARS1,
NRIP1, HSPG2, LRPPRC, MPRIP, MAP4K4, BCL2L1, SRGAP1, PSD3, SAMD9, NAV2, UTRN, INTS6, APP, ACTN4, RAB7A, ITGBL1, USPL1, EIF4G3, SMYD3, EPB41L1, TNS3, EGFR, GNB1, PRSS23, ZMYND8,
FAF1, RALY, HIVEP1, RAI14, RLF, DHX9, NIPBL, EWSR1, DGKH, CAPN2, HSPA9, PITPNB, RCOR1, FOXJ3, BRIP1, PUM1, RND3, CDR2, PRPF3, FRMD6, PARP14, CRIM1, C4BPB, LARP4B, NEK7
